Organism: Homo sapiens
Source: Enrichr library L1000 Kinase and GPCR Perturbations
Set type: genes differentially expressed after knockdown, knockout, mutation or overexpression of the named gene
Resource: https://clue.io/

Up-regulated or higher (300):
OPRD1, GH2, DRD4, SLC6A7, NTN3, DGKD, GDF2, KLHL21, CDK8, PTGIS, HYAL3, TMEM212, GBX1, ANXA13, RPL3, ATP5F1C, ZKSCAN3, LLPH, PSORS1C2, WDR74, DOLK, C3orf18, POLR2G, ITGA9, IGF2-AS,
FDXR, KLK14, LOC729164, ST13, XAB2, SLC18A3, ATP2A1, PDHA1, ACACA, GRAP2, ME1, PISD, HS6ST1, SNTG2, ZFP30, KANSL2, MFSD11, CFAP410, ADGB, CASP9, ZNF536, ST6GALNAC2, EFS, PRLH, CNR1,
ROPN1B, PRELP, ASMT, CXCL5, DBP, HAUS2, STX17, KDM4D, PAX3, TEF, KRT35, SLC27A3, ZSCAN2, AIF1, PPP1R3C, HSF2BP, GPR173, THAP12, SOX1, LEPROT, ATP6V0B, LOC100130741, OR2H2, ADIPOR2, MPST,
GCHFR, NTNG1, LINC00597, TMEM156, P2RX3, ASAP3, ACAD10, MSANTD2, OR1F1, KIAA1654, INSIG1, SELENOF, TXN, SHMT2, SHCBP1L, GRP, DLEC1, MTARC2, HOXD9, ATXN3, LRP3, TAF1D, LRP10, ADAM12, DCAF4,
RRS1, CDK12, MTCH2, MTMR10, ARL4D, PRELID3A, SLIT1, PIK3C2G, TRAIP, GREB1L, MYH7B, CCDC40, CCDC15, CCL27, PURG, ALOXE3, PP14571, LMBR1L, THOC5, G3BP1, BLZF1, GPR25, REXO4, POPDC3, AXIN1,
KRT19P2, JAK3, CSTF2T, MEAK7, ZNF146, CCN4, UBXN1, TMEM209, PPP1R10, GIMAP5, GREM2, CRH, PGC, WDTC1, BRD7P3, RANBP6, H4C7, ARID4B, HBQ1, CTAGE11P, COX7A2L, GRTP1, PSME1, ZBTB7A, UQCRQ,
ARHGEF1, ZNF484, NEU2, SPIDR, FAM90A1, CCDC69, PODXL2, PSAT1, CAV3, TH, ZNF224, FAM106A, F10, IL36R, XCR1, OTOR, KIF1C, NOL6, SIGMAR1, LCMT2, HS3ST1, PLEKHA8P1, GIPR, CEP63, PUM3,
RBP3, MRPS14, DHX32, C1S, TLE6, DNAH9, HS3ST3B1, DNAI4, GLP2R, TIMM50, ZIM2, RPLP1, PLD1, SLC25A13, RPS17, LAD1, BIN2, CORIN, SARS2, C2orf68, MELK, VPS9D1, ASIP, SIL1, ATXN2,
HSPB7, CLUL1, IGSF3, CNTN5, SLC6A2, PRAMEF10, KIAA0319L, TOP3B, SCARB1, LSS, ZNF197, HIRIP3, NDFIP1, SOX15, MCF2, CAPRIN1, WDR25, KCNA10, ARHGEF38, KLK13, RRP12, IARS2, CCDC7, MAB21L4, BMP10,
GLP1R, GRK1, ESRRA, DVL2, HLA-E, TMEM40, TAF6L, NPFFR1, KLF10, TRAF3IP2, SCG2, ZBTB25, MADD, PCCB, LDLR, CCDC9, RPL37, TAGLN3, ZSCAN5A, CTF1, OVGP1, ABCB11, LUZP4, EXOC2, FCGR1BP,
SLC35F5, FMO6P, DHRS7, SLC16A10, TEX13A, CCDC28B, HSPA12A, CFAP74, JMJD1C, TRPC3, ADAM5, BTBD7, LMO4, TCHH, GJB3, METTL25B, PVT1, SLC5A4, SVEP1, PLA2G2E, ATP1B3, QPCTL, NRTN, SNX29P2, NLGN4X,
ACSBG1, DUSP22, FSD1, MEP1B, ARG1, PSMB7, MPPE1, KDM2A, GPLD1, LOC100287590, PBX1, GCM1, ZNF268, RELA, ZNF419, TAAR5, JAG2, UTP14A, OR7A17, IDI1, GNL3L, ITPKC, PPY2P, PACC1, FGF21

Down-regulated or lower (300):
ABHD17A, ABHD6, ACOX3, ADAM20, ADAM22, ADAM9, ADARB1, ADH6, AGRN, AIDA, AMH, ANKEF1, AP3D1, APC, APOC3, APPBP2, ARHGEF15, ARHGEF16, ASAP2, AUNIP, AUP1, AZGP1P1, B3GALT1, BAG6, BCAP29,
BET1, BFSP2, BIRC5, BMP2, BMP5, BMP6, BPTF, C1orf50, CACNA1S, CACNA2D3, CAPN5, CARD10, CAV1, CAVIN2, CCDC87, CCNT1, CD180, CD3D, CD68, CDK3, CDX1, CEACAM5, CER1, CHODL, CHRNA6,
CIDEA, CILK1, CLIP2, CLN6, CLOCK, CNPY3, COPA, COX10, COX17, CP, CROCCP2, CRYZL1, CS, CSF1, CSNK1G2, CUBN, CUL4B, CUTA, CYP20A1, DAB2, DIDO1, DLAT, DLC1, DLGAP4, DNAJC16,
DNAJC3, DNMT1, DST, DUOX2, DUT, DUX1, E2F4, EDC3, EDEM1, EDIL3, ELK4, EML1, EOLA1, EYA3, FAM120C, FAM153A, FAM20B, FBXO38, FGFR3, FRS3, FZR1, G6PC2, G6PC3, GADD45B, GATA4,
GDF11, GGA1, GIMAP6, GORASP1, GPR50, GRIN2C, GTF2F2, GTPBP1, GTPBP10, GUCY2C, H2AC15, H2AC17, H2BC15, HAUS6, HCFC1, HCFC1R1, HMG20B, HMGXB3, HOXB3, HPCA, HRAS, HSPH1, HYDIN, ICOSLG, IFT122,
IMPG2, INTS12, IRS1, IRS4, KCNE5, KCNJ9, KIAA0930, KIF24, LARS2, LIME1, LINC01565, LOC155060, LOC157627, LOC79015, LRP1, LRRC37BP1, LRRFIP2, LYL1, MACO1, MANF, MAP3K12, MAP3K19, MAPK10, MCM3AP, MICU1,
MPP2, MREG, MRPS18C, MTA1, MTMR1, MYCT1, MYH7, MYL7, NCKIPSD, NCOR1, NDUFA6, NECTIN3, NEURL1, NFKBIE, NFX1, NFYC, NKX3-2, NME3, NNMT, NT5E, NUP88, NUS1P3, OGFOD1, OPRM1, OR5I1,
OR7C1, PABPN1, PAN2, PARM1, PAX6, PBX2, PCDHB1, PCDHGA3, PCNX2, PCYT2, PDPK1, PEX19, PFDN6, PFKFB1, PHLPP1, PIAS3, PKD1, PNN, PPARG, PPAT, PPCS, PPFIA2, PPM1G, PPM1H, PPP1R11,
PPP1R13L, PPP4R2, PPY, PROSER1, PRPF18, PRRX1, PSMA7, PSME3IP1, PTPN9, PTPRT, RANBP2, RASA3, RC3H2, RECK, RGS6, RHEB, RHO, RNF10, RPL18, RPL9, RPS6, RPS7, SALL1, SAR1B, SCLY,
SDHA, SEC14L5, SEMA4F, SF3B1, SGK2, SH3GL3, SHROOM2, SIK3, SIRAL2, SIRT6, SLC16A2, SLC17A5, SLC25A32, SLC35F6, SLC4A7, SLC5A7, SLC66A1, SLC6A12, SLC6A6, SMYD2, SNX29, SP140, SP140L, SPAG1, SPTB,
SRF, SRRM1, SSX5, STAM2, STRN4, STUB1, STX18, STXBP6, SULT1E1, SUN1, TCP10L3, TDP2, TEX13B, TIA1, TLN2, TMEM127, TMLHE, TNFRSF11A, TOP1, TP73, TPBG, TREML2, TRIM3, TSN, TTC17,
TUG1, UBAP2L, UBE2O, UIMC1, UPF3A, USP46, VN1R1, VOPP1, VPS33B, VSIG10, WARS1, WASHC3, WDR18, WDR55, WWP1, YJU2, ZBED5, ZC3H11A, ZC4H2, ZEB1, ZFP36, ZFP36L1, ZIC3, ZKSCAN8, ZNF592

Gene set: GPR119 knockdown 96h HCC515
